LJP009 A549 24H-KIN001-265-10
Homo sapiens, Enrichr library LINCS L1000 Chem Pert

Set type: genes differentially expressed after treatment with a drug or compound
Resource: https://clue.io/

Up-regulated or higher (63):
GPR137B, SLC2A6, ASAH1, RRAGD, CARMIL1, RBM47, TPP1, TGFBR3, CAPG, QPRT, GNPDA1, ANXA4, ASS1, SFXN3, NEU1, MFAP5, CFB, RTN2, SCD, GPNMB, CYP51A1, SQLE, ELOVL6, PSMB8, CTSD,
FDPS, CES1, BNIP3L, DHCR24, IDH1, MAN1A1, NEAT1, MSMO1, FADS2, CREG1, MAF, GRN, INSIG1, DHCR7, CYP1B1, HMGCS1, PPL, PHYH, ALDOC, PLIN2, DBI, HMOX1, SYBU, LSS, GSDME,
EBP, DUSP3, CTSB, RHOQ, HMGCR, LDLR, TRIB3, CLU, NFIL3, RAB29, PSAP, FADS1, NPC2

Down-regulated or lower (20):
CHIC2, ANXA1, XIST, ARHGDIB, RGS2, DPH2, MYCBP, CCN1, NR4A2, YRDC, CXCL13, FOSL1, STK17A, CCL2, PLAT, RBP1, TAGLN, NOP16, KIF20A, DHRS2
